Organism: Homo sapiens
Source: Enrichr library RNAseq Automatic GEO Signatures Human
Set type: genes differentially expressed between conditions of a GEO RNA-seq study

Up-regulated or higher (250):
AC023283.1, ACADSB, ACY1, ADARB2, AGPAT5, AIDA, AMACR, ANKS4B, AP003419.11, APMAP, APOL1, APOOL, ARF3, ARFGEF3, ARHGAP12, ARLN, ARMH4, ASB7, ATF1, ATP2C2, ATP8A1, BCKDHB, BCL6, BEX4, BOC,
BSCL2, BTN3A1, C6orf120, CAAP1, CACNA2D3, CALML4, CAP1, CASZ1, CBX4, CCDC8, CCNG1, CCSER1, CD68, CD82, CDC50A, CDH16, CDHR2, CDHR5, CDKN1A, CEACAM1, CERKL, CERS2, CFAP20, CHGB, CHIC1,
CHPF2, CHST2, CHURC1, CILK1, CIROZ, CLDN3, CNGA3, CNTN1, COL22A1, COTL1, CPD, CRELD1, CRYBG3, CXCL16, CYP2U1, CYP4V2, DDX60L, DNAJB4, EHD3, ELF3, EMID1, EML2, ENTPD5, EPDR1, EPHX2,
ERAP1, ERLIN2, ESRP2, EVI5, F10, FAM174A, FAM222A, FBLN5, FEZ2, FGFR1, FLRT3, FN1, GAA, GALC, GCNT2, GHDC, GLP1R, GLYCTK, GM2A, GOLGA1, GOLPH3L, GPD1, GRHL1, GRM1, GRN,
GSAP, GUCY2C, GYG2, H2AC6, H2BC21, H2BC5, H2BC8, HERC6, HGD, HOPX, HSP90B1, HSPA13, HSPA5, HTATIP2, HTR1E, HYOU1, IFI6, INS, IPPK, IRF2, ISL1, ITM2B, KCND1, KIAA0319L, KIF5C,
KLHDC8B, KLHL3, LAMB2, LGALS3BP, LGI3, LMO2, LPGAT1, LPIN3, LRP10, MAFA, MAP1LC3A, MAPRE3, MBNL2, MBTPS2, MECOM, MFSD8, MGAT5, MISP, MPP7, MPZL1, MPZL3, MYO7B, NAV1, NBDY, NFS1,
NIT2, NKAIN2, NQO1, OLFM2, OTUB2, P4HA2, P4HTM, PARP14, PCDHA8, PDCD4, PDIA3, PDIA4, PDIA6, PEX2, PFKFB2, PGF, PLA2G4A, PLCG2, PLCH1, PLCH2, PLD1, PLEKHA3, PLOD1, PNMA8A, POMGNT1,
PON3, PPP1R14D, PPP2R3A, PREPL, PRKCG, PRRG2, PRUNE2, PSEN2, PTGS2, PTPRN, RAB3B, RAB3GAP1, RDH10, RHOC, RNASET2, RNF170, RP11-724O16.1, RP5-1187M17.10, RPS6KA2, RRM2B, SACM1L, SARAF, SAT1, SDK2, SELENOW,
SERPINF2, SERPINI1, SIAE, SLC25A42, SLC30A1, SLC35A5, SLC38A8, SLC39A14, SLC41A2, SLC44A2, SLC9A1, SMIM24, SMLR1, SNED1, SNX25, SPOPL, SPRING1, SPTBN4, STAM2, STAT3, STK10, SURF4, TENT5B, TLR5, TM4SF5,
TMED10, TMEM132A, TMEM184A, TMEM64, TNFAIP1, TNR, TOB1, TPPP3, TRANK1, TRPM3, UBE3C, USH1C, USP12, USP38, USP40, VEGFA, VHL, VLDLR, WARS1, YIPF6, YPEL2, YPEL5, ZBTB41, ZFYVE9, ZNF800

Down-regulated or lower (250):
AMOTL1, ANLN, ANP32E, ARHGAP11A, ARHGAP33, ARHGEF39, ASF1B, ASPM, ATAD2, ATL3, AURKA, AURKB, BARD1, BIRC5, BLM, BMAL2, BRCA1, BRCA2, BRIP1, BUB1, BUB1B, CCNA2, CCNB1, CCNB2, CCNE2,
CCP110, CDC20, CDC25A, CDC25C, CDC45, CDC6, CDCA2, CDCA3, CDCA4, CDCA5, CDCA7, CDCA7L, CDCA8, CDK1, CDK2, CDK5RAP2, CDKN3, CDT1, CENPE, CENPF, CENPK, CENPM, CENPN, CENPP, CENPU,
CEP128, CEP55, CEP78, CHAF1A, CHEK1, CHTF18, CIP2A, CIT, CKAP2L, CKS1B, CKS2, CLSPN, CNTRL, DCK, DDIAS, DEK, DEPDC1, DEPDC1B, DHFR, DIAPH3, DLGAP5, DNA2, DNAJC9, DONSON, DSCC1,
DSN1, DTL, DTYMK, DUT, E2F1, E2F2, E2F7, E2F8, ECT2, ELAVL2, EME1, ERCC6L, ESCO2, ESPL1, EXO1, EZH2, FAM111A, FAM111B, FANCD2, FANCG, FANCI, FBXO43, FBXO5, FEN1, FOXM1,
GINS2, GTSE1, HAUS8, HELLS, HIRIP3, HJURP, HMGB2, HMMR, IGDCC3, IGFBPL1, INCENP, IQGAP3, ITGB3BP, KIF11, KIF14, KIF15, KIF18A, KIF20A, KIF20B, KIF22, KIF23, KIF24, KIF2C, KIF4A, KIFC1,
KNSTRN, KNTC1, LIG1, LIN7A, LMNB1, LMNB2, LNPK, LRR1, LRRC8A, MAD2L1, MCM10, MCM2, MCM3, MCM4, MCM5, MCM7, MCM8, MELK, MGME1, MIS18BP1, MKI67, MMS22L, MNS1, MSH2, MXD3,
MYB, MYBL1, MYBL2, MZT1, NCAPD2, NCAPD3, NCAPG, NCAPG2, NCAPH, NCAPH2, NDC1, NDC80, NDE1, NEIL3, NEK2, NEMP1, NSD2, NUF2, NUP107, NUSAP1, ORC1, ORC6, PAQR4, PARP2, PARPBP,
PCLAF, PCNA, PHF19, PHGDH, PKMYT1, PLK4, POGLUT3, POLA2, POLD1, POLE2, POLQ, PRC1, PRR11, PSAT1, PSMC3IP, PSRC1, PTBP2, PTTG1, QKI, RACGAP1, RAD51, RAD51AP1, RAD54L, RCCD1, RFC3,
RGS3, RNASEH2A, RNF144A, RRM1, RRM2, RTKN2, SACK1D, SAMD1, SEC23A, SERTAD4, SGO1, SGO2, SHCBP1, SHMT1, SKA1, SKA3, SLBP, SLC20A1, SLC44A1, SLFN13, SMC4, SPC24, STIL, STMN1, STRA13,
TACC3, TCF19, TICRR, TK1, TMEM170B, TMPO, TMSB15A, TOP2A, TP73, TPX2, TRIP13, TROAP, TTF2, TTK, TYMS, UBE2C, UBE2T, UHRF1, UNG, WDR62, WDR76, WEE1, XRCC2, ZNF367, ZWINT

Gene set: Age-Dependent Gene Changes Islets GSE57973 2
Study: GSE57973
